Organism: Homo sapiens
Source: Harmonizome dataset Carcinogenome Chemical Perturbation Carcinogenicity Signatures
Set type: small molecule perturbation
Association: gene-small molecule perturbation associations by differential expression of gene following small molecule perturbation
Measurement: gene expression by L1000 assay

Increased expression (18):
CSK, P4HTM, NMU, LYN, EPHB2, MAPKAPK5, STIMATE, RRAGA, CIAO3, ABCC5, CYCS, TAC4, TIAM1, MINDY1, WDTC1, CCL2, LCN2, HERC6

Decreased expression (20):
- VAT1 (vesicle amine transport 1)
- SMNDC1 (survival motor neuron domain containing 1)
- TLCD3A (TLC domain containing 3A)
- CCDC86 (coiled-coil domain containing 86)
- CDKN1B (cyclin dependent kinase inhibitor 1B)
- DDIT4 (DNA damage inducible transcript 4)
- MAP4K4 (mitogen-activated protein kinase kinase kinase kinase 4)
- WASHC4 (WASH complex subunit 4)
- DSG2 (desmoglein 2)
- DERA (deoxyribose-phosphate aldolase)
- HACD3 (3-hydroxyacyl-CoA dehydratase 3)
- EIF5 (eukaryotic translation initiation factor 5)
- TNFRSF21 (TNF receptor superfamily member 21)
- BDH1 (3-hydroxybutyrate dehydrogenase 1)
- LDHD (lactate dehydrogenase D)
- MAP7 (microtubule associated protein 7)
- YME1L1 (YME1 like 1 ATPase)
- TCTN1 (tectonic family member 1)
- GNA11 (G protein subunit alpha 11)
- IARS2 (isoleucyl-tRNA synthetase 2, mitochondrial)

Gene set: CRCGN012_HEPG2_24H:P23
diallyl phthalate 2.46 um perturbation at 24 h in HEPG2 (Carcinogenome)
